Gfi1b OE mouse GSE33709 sample 452
Mus musculus, Enrichr library Gene Perturbations from GEO

Study: GSE33709
Set type: genes differentially expressed after knockdown, knockout, mutation or overexpression of the named gene
Resource: http://www.ncbi.nlm.nih.gov/geo/

Up-regulated or higher (300):
Or8k21, Cnp, Vat1l, Isg20, Maged1, Tmem63a, Tpd52, Nt5dc2, Fgd2, Zfp268, Hip1r, Twf2, Plxna1, Alox5ap, Csrnp1, Slc15a3, Nipal3, Gabarapl1, Irgm2, Trib3, Irf2bp2, Tlr9, Acss2, Cst7, Dhx58,
Sema7a, Ldlrap1, Litaf, Nlrp10, Fdft1, Spib, Ptpn6, Hid1, Zranb3, Tgm1, P2rx1, Themis2, Zfp605, Tlcd1, Zcchc18, Prxl2c, Acox1, Inf2, Tac4, Zfp120, Sema3g, Tpcn1, Slc17a9, Lck, Ell2,
Myo7a, Acox3, Rassf2, Plxnd1, Syndig1l, Lrrn3, Cnr2, Htra2, Lyz2, Tubb3, Cish, Trim30d, Pon3, Slc29a3, Atg9a, Slc48a1, Sh2d1b1, Stx2, Zcchc24, Tmem63b, Ston1, Relt, Dok1, Rilpl1, Ppp1r9b,
Il5ra, Arrdc2, Rab37, Pdlim2, Poglut2, Ralgps2, Ikzf3, Adcy7, Prkch, Slc25a20, Fads2, Slpi, Glipr2, Ly6a, Unc93b1, St7l, Prkcd, Lat2, Smim3, Tmem120b, Ceacam1, Gm7609, Ctsd, Angptl4, Syne3,
Casp6, Cybb, Vcl, Rassf4, Arfgap3, Smpd1, Rgs14, Nfkbie, Arhgef12, Ssc5d, Cxcr5, Zfp987, Gpt2, Scd1, Lcp2, Hepacam2, Abcb6, Armcx2, Slc44a1, Dtx2, Rilpl2, Mvd, Fbxl20, Selenom, Sema4a,
Lgals3bp, Or5ac19, Tnfrsf13c, Tbx19, Lmo2, Trem1, Irf8, Ncf1, Suox, B3galt5, Ddc, Ech1, Ttll1, Ube2l6, Unc119, Eng, Gna15, Hmox1, Mmp13, Slc44a4, Clec2i, Golm1, Ly6f, Naip5, Kdelr3,
Gdpd1, Or2y7, Kmo, H2-T24, Prrg4, Sla, Sfxn4, Adss1, Lactb, H2-DMa, Sp140, Pgf, Sh3bp1, Cfp, Ptpn22, Grk5, Gas2, Fads1, Cd55, Sp140l2, Dyrk4, Vmn2r79, Or8j3c, Mc1r, Pcyt1b,
Hnf1b, Nrarp, Scn2b, Ddit4, Pmvk, A530040E14Rik, Ifitm3, Grb10, Ppp2r5b, Adap1, Gmppb, Dnajb4, Vamp8, Xbp1, Rab27a, Cd79b, Rny1, Sec24d, 9030619P08Rik, Il1r2, Fuca2, Rtl5, Lss, Serpinb9, Pitpnc1,
Mfsd11, Pcyt1a, Ly6d, Zfp931, Mfsd12, Gm6133, St14, Cd300lf, Acot13, H2-Eb2, Sema6d, Atp6v0a1, Prdm1, Noxred1, Nmrk1, Mindy1, Jak2, Mir146, Bhlha15, Cyth4, Ptgs1, Qsox1, Zfp462, Lax1, Bcl11a,
Aicda, Soat1, Insig1, Csprs, Alg14, H2-DMb2, Spn, Xdh, Prb1b, Bhlhe40, Tmt1a3, Rapgefl1, Grn, Il2ra, Pip5k1b, Slc6a9, Fhl3, Glmp, Elovl7, Ncf4, Pold4, Slc52a3, Tmem86a, Ifi30, AB124611,
Tph1, Lyz1, Rhbdf2, Vegfa, Zcwpw1, Lsp1, Gadd45b, Syt11, Slc33a1, Limk1, Iqsec1, Nfat5, Tmem147, Zap70, Hk1, Pla2g2f, Zfp758, Id2, Cyp4f16, Tcf7, Rb1, Slco4a1, Snap29, Ptgir, Pip5k1c,
Inpp1, Tnfaip3, Camkk1, Grb7, Agpat2, Vmn1r45, Jund, Orai2, Calhm2, Slc45a4, Plpp5, Atp2a3, Cdc25b, Slc66a1, Slc14a1, Hes1, Zfp229, Ppp1r16b, Dclre1a, Cmc2, Ifih1, Padi2, Malat1, Gpr137b, Tifab

Down-regulated or lower (300):
1110059E24Rik, 1700030K09Rik, 6030498E09Rik, 9930111J21Rik2, Abca1, Acad8, Acbd5, Acsl1, Acsm3, Adgrl2, Aff1, Agpat3, Ang, Antxr2, Aph1b, Arap2, Arhgap25, Arhgef33, Arid5b, Arpc5l, Arrdc3, Arsb, Asph, Atp10a, Atp2c1,
B3gnt4, Bach2, Bank1, Baz2b, BC005685, BC028528, BC094916, Bfsp2, Bhlhe41, Blk, Bmpr1a, Bmpr2, Bnip3, Btla, Ca3, Ca5b, Camk1d, Card6, Casp1, Casp8, Cav2, Ccdc90b, Cd2ap, Cd53, Cd82,
Cdon, Cisd1, Clec4a3, Cobll1, Commd8, Coro7, Cpm, Crem, Crhbp, Crisp1, Crisp3, Crlf3, Csf1, Scp2, Ctla4, Ctss, Cysltr1, Ddx19b, Dennd5b, Diaph2, Dock10, Dusp22, Dusp4, E2f5, Egr1,
Eif4e3, Emp1, En2, Endou, Enpep, Erc1, Etv5, Evi2a, Evl, Fcrl1, Fetub, Fgd6, Fggy, Fgl2, Rufy3, Galns, Gbp11, Gbp4, Gbp5, Gclc, Rgs16, Gimap4, Gimap7, Glcci1, Gm10033,
Gm5431, Gnb4, Gng2, Gnptab, Gpam, Gpcpd1, Gpr174, Gramd2b, Gsap, Gvin-ps3, Gvin-ps5, Gvin-ps6, Gvin1, Gvin4, Hamp, Hdac9, Herc3, Hipk2, Ifi208, Ifi209, Iftap, Igha, Ighg3, Ighm, Ighv1-26,
Ighv1-53, Ighv1-72, Igkc, Igkv1-135, Igkv4-59, Igkv4-68, Igkv4-80, Igkv9-120, Il10rb, Il18rap, Il33, Il7r, Inpp5f, Ipmk, Irf4, Jchain, Jun, Kansl1l, Klf6, Klhdc1, Klhdc2, Kyat3, Kynu, Lamc1, Laptm5,
Lmo4, LOC435333, LOC637260, Lpar6, Lpxn, Lrrc4c, Ly9, Ly96, Macc1, Macir, Maoa, Map3k5, Mbtps2, Mcoln2, Mela, Mgat4a, Milr1, Mir221, Mirt1, Mpeg1, Mpnd, Mpzl2, Mrc1, Mtap, Mybl1,
Nabp1, Nbeal1, Ndufs5, Nek6, Nfil3, Nfkbiz, Ngly1, Nqo2, Or10aa1, Or10aa3, Or6c8, P2rx3, P2ry10, P2ry10b, P2ry13, P4ha1, Parp1, Pdilt, Pecam1, Pgam1, Pgap2, Phlda1, Pigt, Pipox, Plau,
Plch1, Plekhg3, Plod2, Plscr1, Plscr4, Plxna3, Pole2, Pou2f1, Ppm1k, Prkaa2, Prkd3, Prnp, Prpsap2, Tep1, Ptger4, Pvr, Rab19, Rab43, Rag1, Rag2, Rala, Rassf3, Rbms1, Rcbtb1, Rcsd1,
Rdh10, Rdh12, Rel, Rexo5, Rgs18, Rgs2, Rgs8, Rragd, Rufy1, Sap30, Cd36, Sccpdh, Scn8a, Selenoh, Sell, Septin10, Serpinb1a, Serpinb9c, Sesn3, Setdb2, Sgk1, Slamf6, Slamf9, Slc2a3, Slc37a3,
Slc39a6, Slc49a4, Slc9a7, Slf1, Smim14, Smpd2, Snx29, Ssh2, St8sia4, Stam, Stap1, Stat4, Sult1d1, Taf4b, Tarbp1, Tasl2, Tbk1, Teddm3, Tespa1, Tfrc, Tgif1, Tgtp1, Tigd2, Tmem106a, Tmem243,
Tmem255a, Tmod3, Tnfaip1, Tnfrsf19, Tnks2, Tpm4, Trim32, Trp53inp1, Trpa1, Trpc4, Trps1, Ttc39b, Txndc16, Ube2j1, Ugdh, Ugt1a10, Umod, Usf1, Vamp4, Vim, Zfp106, Zfp260, Zfp608, Zfp637, Zscan21
